# CPC013 PC3 6H-BRD-K93578426-10.0

Organism: Homo sapiens
Source: Enrichr library LINCS L1000 Chem Pert
Set type: genes differentially expressed after treatment with a drug or compound
Resource: https://clue.io/

Up-regulated or higher (33):
AAGAB, ADH5, ANGPT2, AOAH, APAF1, APOBEC3A, ASMTL, ATF1, ATP2A3, CA4, CCL5, CLCNKB, COL4A3, CYP1A2, DSP, EHMT1, ELK4, FBXO11, FRMPD1, H2BC8, HDAC6, HNRNPH3, ICA1, IPO13, ME2,
MTERF3, NALF2, NR0B1, PHGDH, PLS1, PTK2B, SGF29, TACC2

Down-regulated or lower (11):
- C6orf62 (chromosome 6 open reading frame 62)
- ABI2 (abl interactor 2)
- TFDP1 (transcription factor Dp-1)
- SQOR (sulfide quinone oxidoreductase)
- ITIH4 (inter-alpha-trypsin inhibitor heavy chain 4)
- BTF3P11 (basic transcription factor 3 pseudogene 11)
- ERG28 (ergosterol biosynthesis 28 homolog)
- FHL2 (four and a half LIM domains 2)
- NABP1 (nucleic acid binding protein 1)
- JPT2 (Jupiter microtubule associated homolog 2)
- GDI2 (GDP dissociation inhibitor 2)
